# Molindone

Organism: Homo sapiens
Source: Enrichr library LINCS L1000 Chem Pert Consensus Sigs
Set type: genes differentially expressed after treatment with a drug or compound
Resource: https://maayanlab.cloud/sigcom-lincs/#/Download

Up-regulated or higher (245):
RRS1, CD3D, NARS2, RELB, GSTA4, DBF4, MYO1F, GNA15, MFAP4, IL32, SOCS1, PDE3B, HSPA4L, RFTN1, ZKSCAN7, KRT16, FERMT1, IFITM1, RPF1, ITM2C, SVIL, LACTB2, XYLT1, NAA40, MOB4,
PCLAF, CHORDC1, POP5, NKG7, AMDHD2, PRF1, MAGEA4, LUM, JAM3, PTPN13, TUSC3, BMI1, EIF1AX, GNLY, GTF3A, ITGAE, PROCR, CEBPA, SNRPB, NPTX2, ARHGEF40, MICU2, KLHL21, TRAPPC3, PSMC6,
CFTR, PGF, MXRA7, CNPY3, USP7, PTS, HMGN3, THAP12, SLC2A6, ODC1, AMPD1, IDH3A, CHST12, PLA2G2A, ZNF468, USP48, SPIB, LUC7L3, PDZRN4, LTBP2, SHB, CRY1, NEFH, CCL5, COX7A1,
EMID1, SIRT1, NAT1, CACNA2D2, SMAD7, CRCT1, LY6E, SLCO4A1, NSG1, CKS2, TOGARAM1, PLAC8, HSPA8, HNRNPH1, GZMB, KRT14, HTRA1, CD55, GAB2, CYTL1, NDUFAF4, ID2, LPAR6, FANCL, HOXA11,
HOXC10, OTULINL, GSDMD, VPS72, S100A4, GRK5, GZMA, ARG2, MAGED1, MAPKAPK2, PKP1, CXCL13, IL11RA, LTB, SYNM, CX3CR1, FKBP11, EFHD2, CYBA, DDX39A, CYP11A1, IL27RA, PTGDS, CCL20, CCNB1,
SOHLH2, MIA, HOPX, MX2, DEPTOR, TASP1, RUNX3, PLCB3, SP3, NGDN, SLC17A9, RRBP1, FLT3, MRPL20, RIN2, TNFRSF10B, PLEKHM1, CTSK, PTPRCAP, STK10, NXN, HOXC6, IRF8, BTG2, HSPA14,
RINT1, STUB1, MMP2, PDE4D, MYBPC1, LPCAT1, PLXND1, ADA, PGGHG, UCP2, COMP, LGALS4, IFITM2, COL16A1, LAIR2, COG2, MARCO, FBN2, POLE2, TOB1, NR2C1, UCHL3, TAF2, RAMP1, SMC1A,
MPPED2, HLA-DQB1, HOXA10, CDC20, XPO7, TYMS, HSPH1, MS4A6A, ASCL1, SPON2, UTP18, MZB1, S1PR4, ADCY9, CD320, PTPN2, WTAP, GPX7, IMPA2, STEAP1, PYCARD, TIMM22, PIK3CD, TBX3, GAS2,
TXNDC9, TGFB3, LYZ, FOXD1, CCR2, ELN, GSPT2, MAGEA12, RAB20, SERPINF1, DIMT1, PRDX2, CALCA, OGFOD3, PCNA, IMP3, ASS1, KLRK1, DDX21, PSMA4, GLA, MKNK1, TIPIN, LAMP5, CD8A,
VRK1, SORBS3, ALDH2, ATP2A3, SPRR1A, CCDC69, EEF1D, KIN, GZMK, CCL19, RASL12, CYC1, GZMH, SNRPA1, PUF60, DDX3X, MGAT2, ZC3HAV1, MCM6, FUT1

Down-regulated or lower (247):
FBN1, PBX1, METRN, PLPP1, GREM1, TFR2, PRG2, DHRS3, PDZK1IP1, DEFB1, S100A7, HILPDA, ITGB1BP1, PODXL, SKAP2, IDE, TARBP1, LY96, FOLR1, FABP4, PIK3CA, TF, AZGP1, ACLY, ARL4A,
RNF128, DNAJC6, IVNS1ABP, STOM, ACSL1, TRIB2, ATP2B4, MEIS1, MFAP3L, TACSTD2, ABLIM1, RTN3, ANXA3, F3, GADD45B, TIE1, VCL, IFI44L, IDO1, LEPROT, FGF13, IGFBP5, AHCYL1, ALDH5A1, TPD52L1,
LIMCH1, DDT, SCGB2A1, GULP1, ASAP2, PDZK1, APLP2, PDIA3, SLC1A1, SMARCA1, KLF6, GPI, ADD3, SCGB1D2, TNNT1, GNA11, COG7, TADA3, ADH1B, DIAPH2, RASGRP3, MEF2C, RAI14, SERPINA1, BIK,
BHLHE41, CANX, EMX2, GLUL, ANXA1, TNIK, MGAT4B, BTG1, MKNK2, POLR2I, SPP1, NTRK2, TKT, FKBP5, ALDH1A1, CAMK2N1, TPM4, GNAI1, CSRP2, PSAT1, GPM6A, ZBTB16, MET, RBM47, GDF15,
TNFSF10, BMP4, EIF1AY, LAMA3, C5AR1, LMO2, IGF2BP3, MGLL, FAM107A, RNASE3, TCN1, CRISP3, SGK1, P4HA1, DDIT4, SGCE, PCK2, PLPP3, STXBP2, IFRD2, SLC67A1, GALNT7, TNPO3, RIPK2, APOA1,
HEY1, GATM, SCGB2A2, SRPX, PDP1, TLR4, CXADR, CAV2, AHNAK2, MMP12, GNS, PSAP, DKK1, GALNT12, PCDH9, ACOX2, HLA-DQA1, ALB, BAMBI, KRT19, ATP1A1, G6PD, SPINT1, MCOLN1, CD44,
PPOX, EPHA4, IGFBP2, HMGA1, RARRES1, RNASE1, SLC75A1, PRSS8, TPBG, SLC17A5, PLAT, CLDN8, ADM, PTPRF, ACTN1, DAXX, BBOX1, AREG, BCL6, FGFR3, ADAM9, CYBRD1, LOX, PNMA2, NRP1,
RND3, DHCR24, PLXNB2, NPIPB3, CD36, PEG3, CST1, AK4, KCNJ16, HSPA4, FKBP4, TUBB2A, COL18A1, CLU, EPHX1, FABP7, FLT1, PTX3, BEX1, CAST, ATF3, STC1, CLC, SEC62, PDZD8,
E2F2, SLPI, ASPH, CA2, GRB7, SLC7A11, NRN1, KCNJ2, PLPPR4, SERPINA3, KYNU, MARCKS, MCTP1, MGAM, UCHL1, AKAP12, PEA15, ZFP36L1, LAMP3, RC3H2, CELSR2, KDM3A, CDK14, PDK4, TMEM47,
EREG, ALCAM, TAL1, PRKAR2B, PADI2, NT5E, CPA3, SERPINB2, CTTN, ENPP4, SPOCK1, SSR3, GSDME, EFNB2, KDM5D, ALDOB, SCD, ENO2, GPNMB, DEPP1, MSMO1, TFPI
